Alpelisib_NCI-H2347
Homo sapiens, Harmonizome dataset Tahoe Therapeutics Tahoe 100M Perturbation Atlas

Alpelisib perturbation in NCI-H2347 cell line (Tahoe Therapeutics)

Set type: drug perturbation
Association: gene-drug perturbation associations by differential expression of gene following drug perturbation
Measurement: gene expression by RNA-seq

Increased expression (100):
ITGA2, HSP90B1, HSP90AA1, DCBLD2, HSPA5, HSP90AB1, PABPC1, SAMD4A, ASPH, APLP2, HNRNPA2B1, ANXA2, TRIO, CANX, FNDC3B, PTK2, YWHAZ, ZSWIM6, GBE1, ELL2, ALCAM, LMO7, GRB10, AKAP13, DSPP,
FN1, PLEC, SMAD3, MYH9, CTNNB1, ABL2, SGMS2, CTNNA1, EEF1A1, P4HB, SQSTM1, PPP1R15A, MACF1, ARRDC3, ABTB2, MYO5B, LDHA, HSPA8, NFKB1, NAV2, G0S2, ERBIN, LAMC2, HDAC9, PPARD,
DTNA, TJP1, EFNA5, NR3C1, SH3KBP1, VGLL3, RALGPS2, IQGAP1, PLOD2, POTEF, SPTBN1, KIAA1217, DIAPH1, RICTOR, ADAM9, EGFR, MYO10, NR3C2, CALR, HIVEP2, MCL1, TOP1, RAB11FIP1, FHIP1A, ANO6,
PCBP2, NFKBIA, EZR, IGF2BP2, EGR1, BRD2, ASAP1, MX1, HMGA1, HNRNPC, ARIH1, MSN, UBC, TPM3, NAMPT, MAP4K4, KRT19, MACC1, KRT7, INPP4B, FOS, CD44, MAP1B, ZFAND3, DST

Decreased expression (100):
TMSB10 FTL PTMA TPT1 SOX4 RPL35A RPS29 WSB1 LPP EIF1 RPS23 LIMCH1 IFITM1 RPL37A RPL9 HLA-B RPS27A IFI6 GNAS RPS3 ISG15 RPLP2 RPS13 RPS8 RPL31
RPL11 MDK RPL37 IFITM3 RPL34 S100A10 HSPB1 RPL36 AP3B1 UQCRB CSTB RPLP1 RPS6 RPS10 RPS27 RPL15 RPL38 HLA-E VCL ACTG1 RPS12 COXFA4L3 CTSD EPCAM HLA-A
H3-3B ABCA1 FBXO34 MYL12A RPL28 RPS21 NPEPPS COX7C PSME1 FBXO32 FAM162A IFI27 WFDC2 CAVIN1 KDM5B FUT8 S100A9 B2M MAP3K13 RPS25 RPS16 YY1 TMSB4X MUC20 ENO2
COX6C RPS15 RPL27 AOPEP MBNL2 KMT2C RPL26 MUC1 TMEM263 PDXK ASAH1 TTC3 NPC2 SCD RPS11 TMEM165 RPL36A RPS20 ARF1 F3 NEBL RRBP1 IFITM2 MRPS6 RPS24
